Cd302 Cr1L Restrict Hepatotropic GSE140577 1
Homo sapiens, Enrichr library RNAseq Automatic GEO Signatures Human

Study: GSE140577
Set type: genes differentially expressed between conditions of a GEO RNA-seq study

Up-regulated or higher (250):
ABCC9 AC005943.2 AC008565.1 AC009060.1 AC009245.3 AC010970.2 AC018638.1 AC018738.2 AC021106.1 AC023283.1 AC024592.12 AC026348.1 AC090094.1 AC090498.1 AC093616.4 ACTA1 ACTA2 ACTN3 AKIRIN2 AL135787.1 AL365181.1 AL592183.1 ANKHD1-EIF4EBP3 ARHGAP19-SLIT1 ARL6IP6
ATXN7 BANF1 BMS1P4 BMS1P7 C12orf76 C22orf39 CALM2P2 CAMTA1 CBX3 CD27 CENPI CETN3 CKS1BP6 CLN6 CMAS COG1 COX6A1 CSTB CTAGE15 CTB-50E14.5 CTD-2026D20.3 CTD-2262B20.1 CTD-2287O16.1 CWC15 CYSLTR1
DDX50P1 DES DGUOK DNAJC24 DPYD DYNLRB1 DYNLT1 EEF1A1P10 EEF1A1P13 EEF1A1P9 EIF1P7 EIF2S2P4 EIF2S3B EPC1 FABP3 FABP5P1 FAM156A FGF23 FLOT2 FTH1P11 FTLP2 FTO FUBP3 GAPDHP65 GOLGA6L10
GRAMD1B GS1-124K5.12 GSG1L GTF2A2 GUCY1B2 H2BC20P H2BC6 HABP4 HERC2P2 HMGN1 HNRNPA1L3 HNRNPA3P1 HNRNPA3P6 IRGM ISY1-RAB43 KAT7 KCNJ15 KRTAP21-4P LCN12 LDB2 LRRC40 LRTM3 MARCHF5 MOB4 MORF4L2
MT-CO3 MTCO1P12 MTCO3P22 MTND1P23 MTND2P28 MTND4P12 MYH1 MYH13 MYH2 MYH4 MYH6 MYH7 MYH8 NAPB NCSTN NDEL1 NME2 NPM1P26 NPM1P40 NPM1P46 NPM1P50 NPM1P8 NSFP1 NUCKS1P1 NUTM2B
OPHN1 OR2C3 OR56A3 OVCA2 PABIR2 PLAGL1 PLLP PMF1-BGLAP POC1B-GALNT4 POLE3 POLR2J3 POLR2K PRRG3 PRRT2 PWP2 PYURF QPCT RAB23 RABL2A RAD51AP1 RANBP6 RBM8B RHBDD2 RNPC3 RP1-241P17.4
RP1-309K20.6 RP1-37E16.12 RP1-97D16.1 RP11-1212A22.1 RP11-175B9.3 RP11-187C18.3 RP11-203F10.6 RP11-206L10.2 RP11-252A24.2 RP11-270C12.3 RP11-274B21.2 RP11-286N22.8 RP11-313P13.4 RP11-321N4.5 RP11-329A14.1 RP11-382A20.1 RP11-384K6.6 RP11-390M11.1 RP11-447H19.1 RP11-47I22.4 RP11-484L7.2 RP11-507K12.1 RP11-512M8.5 RP11-550F7.1 RP11-598P20.5
RP11-632C17__A.1 RP11-651P23.4 RP11-691N7.6 RP11-729L2.2 RP11-7D5.2 RP4-613B23.5 RP4-777O23.3 RP4-791C19.1 RP5-1099D15.1 RP5-864K19.6 RPL12P2 RPL17P20 RPL18AP3 RPL23AP47 RPL23AP48 RPL30 RPL31P63 RPL36A RPS10-NUDT3 RPS28P7 RPS29 RPS3AP15 RRAGB RRAS2 SCARF1
SCOC SDHAP2 SELENOP SETSIP SFT2D1 SIK3 SINHCAFP3 SLC25A35 SLC35A2 SLITRK3 SMG1P3 SMIM26 SNRPD2 SNRPE SNRPFP1 SPCS2P4 SPDYE5 SPECC1L-ADORA2A SRCAP SRGAP2D SRP9P1 ST13P6 STAG3L5P SUDS3P1 SUMO2
SYNJ2BP-COX16 TAF9 TBC1D3I TCIM TMEM126A TMEM182 TMEM253 TMEM254 TMEM45A TOMM6 TPM1 TXNDC17 UBE2E1 UBP1 UQCRHL USB1 VAMP2 WAC WASF1 XTBD1 YAE1 YBX1P1 ZNF22 ZNF444 ZNHIT3

Down-regulated or lower (250):
HIRA, THOC3, FOLH1B, UPF3AP2, TP53I13, IZUMO2, RPS14, RP11-500M8.7, EEF1A1P7, ZNF8-ERVK3-1, RP11-386I23.1, AGAP4, RPSA, ATG10, FASN, DCK, MTRNR2L8, SC22CB-1E7.1, AC004453.8, VCX3A, RPL21P75, MEFV, RP11-15K19.2, RPL15P3, ETFDH,
COG2, GCAT, ARMCX7P, YBX1P6, FTH1P8, MTRNR2L4, GPX4, NXN, ZACN, COX5B, RPS27, MRAP, TECRP1, TM2D1, AK1, TMEM39A, RPLP1, COX7C, ECSIT, AC073333.1, AFG2B, NBPF25P, RP3-337H4.6, TIGD5, RP11-1012A1.7,
RPLP1P6, FKBP8, DNAJC25-GNG10, FKBP11, CCND1, ATG4D, NEIL1, RP11-505K9.4, IL12RB1, GUCD1, HK1, SBF1, LSM4, MTATP8P2, SLX1A, HNRNPA1P10, CABP7, RPL3P4, HNRNPA1P40, NT5DC2, AP000620.1, ST8SIA5, NME1-NME2, EEF1A1P5, ROM1,
RPL5P23, BCL2L15, CTC-487M23.8, SLC25A33, AC007318.5, RPL4P4, CDHR4, ELP6, RP11-796G6.1, AC016739.2, SPSB3, STEAP3, RPL36A-HNRNPH2, RP11-43D4.2, PMS2P4, ZNF20, TGIF2-RAB5IF, CYP27A1, XRCC6P2, NPIPB15, RP11-886H22.1, RPL26, CTB-134H23.2, ADORA2A, SERBP1P5,
RPL5P24, FAHD2CP, BNIP3P17, NOTCH4, RP11-7F17.1, RPLP2, ST13P15, RPS3AP26, RP11-627K11.1, HSPA1B, RP11-64K7.1, RP11-157G21.2, FO538757.1, TMEM101, CACYBPP2, SNTA1, LRFN3, BTBD6, MOCS3, ADPRM, CHPF, EEF1A1P24, CNIH4, NR2F6, HNRNPA1P55,
PRR13P5, HNRNPA1P56, MTCO1P53, MRPS18B, TIMM13, RP11-216M21.1, TAS2R6P, HNRNPA1P33, CHST14, RP11-889L3.1, RMI2, ARPIN-AP3S2, RP11-577H5.1, RPL12P17, RP11-432B6.3, RPS15, HS3ST3A1, CYBA, NECAB3, RP11-734J24.1, SACK1A, E4F1, AVPI1, GNAI2, RP11-529K1.3,
FCRL5, RPL13AP5, PCSK5, BHLHA15, RAB43, COA8, ATCAY, AC104534.3, PPEF2, RPL13, RPL4P5, HNRNPA1P43, CNTD1, RPSAP63, BMS1P16, IKBKE, RP11-267J23.1, H2AJ, GAPDHP1, RPS4XP2, CDT1, ARMC10P1, POLR2G, RP11-435I10.4, RPP25,
GPAA1, TDRD12, ATP1A2, APOE, ATP5PF, HSD17B6, EEF1A1P22, HNRNPA1P63, CTD-2369P2.10, HMGN1P38, AC006116.27, RP11-564A8.4, ARL6IP4, MUC6, CISD3, SULT1A3, RPSAP12, CTD-2192J16.20, AL135791.1, CTD-2583A14.10, CTB-63M22.1, MTCO2P22, RTN4IP1, SPATA2L, CTC-429P9.4,
PDGFC, TMEM265, AC002398.9, NPIPP1, IMPA2, BZW1P2, MGAT4B, MMP15, AGT, KRT8P41, ATL3, PISD, RIMS2, ANKRD19P, VWA1, CTC-543D15.1, FTH1P2, HNRNPLP1, RP11-561B11.2, ATP9B, C2orf72, COX6C, CRLF3, MAF1, NHERF2,
RPL23A, RPL13AP20, CES1P1, ACAP3, EIF4EBP1, ZNF696, SKINT1L, RPS23P8, RPL26P19, S100A10, PPDPF, RPLP0, PMS2P5, FANCD2P2, RPSAP36, WASHC1, SAPCD2, FTH1P4, AL513122.2, FCGBP, COMTD1, RPSAP53, AC240274.1, COL2A1, EEF1A1P16
